# UBB_KO_GDS3906_492_mouse_Testis - 14 Days

Organism: Mus musculus (genes given as human orthologs)
Source: Harmonizome dataset GEO Signatures of Differentially Expressed Genes for Gene Perturbations
Set type: gene perturbation
Association: gene-gene associations by differential expression of gene A following perturbation of gene B
Measurement: gene expression by microarray

Increased expression (254):
COPS6 CCL11 FITM2 PYGO2 ZNF8 OR4C3 CA1 KMO ADTRP OLFM2 TINAG CST7 MTFR1L NLRP10 IL25 DEFB116 LRIG1 SLITRK1 CRYGN AADAC ADCY2 FGD1 FSHB ILK FBXW2
TRARG1 XRCC2 PDCD1 CHMP1A SGTB MTOR CASP4 CTLA4 VSTM2L CABP7 LRRCC1 ADCY8 AMBP UACA CCDC88C PDE7B FZD5 PSMA5 SMCHD1 VRTN LRRC69 HYAL3 ETNPPL TEKT4 IRAG1
KRT84 MRPS26 VSIG8 FRMPD2 UCP2 FRRS1L ANKUB1 ANTKMT CREBZF CCKAR LEO1 SPECC1L TMOD4 TMEM212 OGFRL1 BCL6 RSPH4A ANO8 REG4 MNAT1 MMP3 TFIP11 VAX1 TFF2 HS3ST4
CHSY1 SNAP25 APCDD1 P4HA3 ANO9 RAP1A DPM1 HCRTR1 CDX1 ZNF24 TADA2A EPS8L1 PMFBP1 FPR1 NTSR2 IGFBP1 TMEM45B LHFPL5 SLC9B2 POFUT2 ALX4 CYP1A2 CDHR2 MBD3L1 CLIC3
SUCNR1 HOXC13 KCNK13 GAS2L2 VPS4B AGAP2 HSF4 EPB42 PROX1 CENPV LOC646862 EQTN OR52A1 KCNN3 F9 CCR8 COL16A1 CFAP299 MC2R TDRD3 TXNDC12 ART1 FAM43B GPR31 ISLR2
LYRM7 GRIK4 CDCA2 CCT7 KCNJ2 PCSK1 KRTAP13-1 STRADB DCAF12 MAN1B1 H4C9 RELL2 BRSK1 VWC2L TM6SF2 NKX2-2 SOCS3 ADAM18 KLHL35 PRAM1 OLAH NRSN1 CD2 PCDH1 PSMC4
FBXL12 NDC80 GIMAP7 EPHA10 NTN5 MCU NAP1L2 GRM3 CCDC191 DAND5 UBQLN3 IL1RAPL1 COQ3 ZNF804A SPATA21 MARCHF9 KRT80 USO1 NARS2 ZNRF2 MRPS23 ATP6V1B1 CAND2 WDR62 TIMM10B
RASIP1 MSS51 ADAMTS19 KCNH8 PSMB11 G6PC1 EBNA1BP2 FABP6 ALPK2 KCNJ10 NDUFV1 RPL35 TUFM OTX2 DOK7 DCAF4 TMTC2 ZRANB1 KCNN4 KIF15 TMEM252 MEOX2 VSTM2A EFCAB11 CTTNBP2NL
ZBTB44 SPINK8 CCNB1 TAS2R4 ERCC6L GPR171 THOC5 ATP13A5 NKX2-1 PLA2G7 LYPD3 DNTTIP2 PPP2R2D C8A SHARPIN FGB HPCAL4 PCDHB12 ZNF511 SVOPL SERPINA7 HAUS1 ABCD1 CDK11A TIPIN
COL9A1 GNA15 UNC80 PKHD1 PEX14 IL27RA VTCN1 DNASE1L3 LOXL3 CPEB2 ZNF566 PTPN11 CDK18 SAXO4 RPRD1A DNAJC28 RASGEF1C TTC22 SCN10A SIDT2 LYRM4 CHI3L1 BMP10 SF3A3 GSX1
KCNK16 PCDHB11 TMPRSS3 DPH7

Decreased expression (216):
SERPINA6, NSD2, PROM1, CDC20B, HSD17B10, RGMA, DPP10, ANTXR2, CD37, MRPL10, TIE1, UTS2, FAM170A, PPP1CB, SMNDC1, FANCG, RPS6KL1, MRAP2, CALHM4, DCLK3, STXBP6, SLCO6A1, F13B, POU1F1, THYN1,
LMOD3, FASTK, DCAF8, DHRS7B, GABRA5, CERS3, CASP8, SINHCAF, EIF4B, CBY3, MSC, ENTPD8, TFAP2D, CPQ, SCN4B, MRPS16, CRISP2, GNMT, CPN2, FKBPL, GFI1B, ORMDL2, RP1L1, SYNGR2, SASH3,
CRAT, CHRNA2, PDPK1, NEUROD6, AHDC1, MAP3K20, MFAP1, ERP29, ADCK1, TWIST1, PGPEP1L, SLC35B2, CHMP2B, ARRDC2, LARGE1, PDE12, CHMP2A, IQUB, SASS6, ABCA4, RTCB, MMS22L, LGR5, SMIM13, PISD,
ZSCAN21, RCL1, RAB1B, KMT5B, RAD51, ERI2, GEM, B3GNT7, STAC, MACC1, COLEC10, TMEM121, GIPR, P2RY10, PIAS1, VAX2, MZF1, ZBTB3, TOR1AIP2, HNRNPU, BSND, AP4B1, PSENEN, EMG1, LRRC15,
GTSF1L, FMO5, FBXL13, LTF, PRR9, PDCL2, ARPC5L, SFR1, MDGA1, PRR3, CFAP97, HCLS1, YEATS4, CFAP91, NDUFA6, ZSWIM2, FCAMR, RFK, NXPH2, CDC26, MYBL1, P2RY14, SLC25A39, TBXT, CREBRF,
FES, IL11, WFS1, SLC9A4, FAM216B, KCNJ5, PMEPA1, TMEM107, SLC14A1, AKAP8, SET, UMODL1, SGCB, PLEKHF1, TESMIN, NCKAP5, OLFM1, RASSF10, CCR3, DNAI3, THOC7, MOB3A, LDHC, ROPN1L, ROS1,
SOWAHA, STARD8, DSC1, NUAK1, UQCC2, KDSR, SPCS1, COX20, SERPINF2, AK2, IQCF5, CCDC88A, ZNF142, CSTF1, MRPS18B, TTC23, SLITRK6, EIF1AX, CA7, FSIP1, SPRED3, ERN2, TBC1D21, PCSK5, LYPD4,
RRP15, GTF2F2, PRKCI, GK2, HOXD12, EFCAB6, WDR48, LIN7C, LARP4B, OTP, AVPR1B, SPATC1L, SFT2D2, RNF144B, CCL1, G3BP1, CYTL1, CLUH, IL18R1, IL21R, NTN3, TBX18, MS4A13, PCDH20, KPNB1,
STK33, INPP5D, LSM10, NRDC, GCLC, NUDT4, PDHA1, SEC16A, ZNF341, MOGAT1, SYT16, CYB5B, OLFM4, KARS1, PDAP1, IFIT1B

Study: GDS3906
Link: http://www.ncbi.nlm.nih.gov/geo/query/acc.cgi?acc=GDS3906
